Organism: Homo sapiens
Source: Enrichr library LINCS L1000 Chem Pert
Set type: genes differentially expressed after treatment with a drug or compound
Resource: https://clue.io/

Up-regulated or higher (130):
AAK1, ADH5, AGPAT5, AKR1C2, AP3S2, APEH, ASMT, ASRGL1, ATP2A3, ATP2B2, ATP2C1, ATP6V0E1, BARX2, BUB1, C2CD5, C5, CALM1, CAT, CCL25, CCT8L2, CCZ1, CDC14A, CEP104, CHEK1, CNTN1,
COPS7A, CRISP1, CUL5, CYP3A43, DENND2D, DNAH9, DNMT3L, DNTTIP2, DTX3, EDA, EIF4B, ELAC2, ERC2, FANCI, FAXDC2, FBN1, FDFT1, FRS3, FSCN1, GCFC2, GDI2, GID8, GPER1, GPR31, HPRT1,
IGFBP1, ITGA5, ITGA6, LIMCH1, LPCAT4, MAIP1, MARK1, MNAT1, MTMR2, NQO2, NRSN2, P2RY14, PAIP1, PLOD2, PLP1, PLS3, PLSCR2, PLSCR4, PLVAP, PLXDC1, PLXNA1, PLXNB1, PODXL, POLR3F, POP5,
PPP1R14B, PPP1R14D, PRDM16, PRKAG2, PRX, PTMA, RAD50, RBCK1, RFPL2, RFX1, RGS5, RIMS2, RNASEH2A, RPA1, RPA2, RPAIN, RPL18, RPL21, RPL28, RPL31, RREB1, SDHAF3, SERPINB13, SERPINB3, SIGLEC7,
SIKE1, SLC22A1, SLC29A1, SLC30A10, SLC35E2A, SLC38A6, SLC38A7, SLC3A2, SNAPC3, SNCA, SOD2, SPEN, SPINK2, SPN, SPPL2B, SQLE, SRC, SRGN, SRPK3, SSTR3, ST6GAL1, STX1A, TIGAR, TXNRD2, UFM1,
UTP25, VEGFA, VWA7, ZNF821, ZNF83

Down-regulated or lower (43):
- DPY19L2P2 (DPY19L2 pseudogene 2)
- ACAA2 (acetyl-CoA acyltransferase 2)
- HLTF (helicase like transcription factor)
- XBP1 (X-box binding protein 1)
- ADCK2 (aarF domain containing kinase 2)
- DNPH1 (2'-deoxynucleoside 5'-phosphate N-hydrolase 1)
- CDK7 (cyclin dependent kinase 7)
- LRP10 (LDL receptor related protein 10)
- IL16 (interleukin 16)
- ATF4 (activating transcription factor 4)
- GAP43 (growth associated protein 43)
- HFE (homeostatic iron regulator)
- GRK4 (G protein-coupled receptor kinase 4)
- TMEM258 (transmembrane protein 258)
- NR0B1 (nuclear receptor subfamily 0 group B member 1)
- CHRNA3 (cholinergic receptor nicotinic alpha 3 subunit)
- NR3C1 (nuclear receptor subfamily 3 group C member 1)
- CEP97 (centrosomal protein 97)
- ELK4 (ETS transcription factor ELK4)
- IL27RA (interleukin 27 receptor subunit alpha)
- CDK1 (cyclin dependent kinase 1)
- AKR1C3 (aldo-keto reductase family 1 member C3)
- CTRB2 (chymotrypsinogen B2)
- LOC100505650
- BCKDHB (branched chain keto acid dehydrogenase E1 subunit beta)
- AKTIP (AKT interacting protein)
- NUP188 (nucleoporin 188)
- ATP6V0A2 (ATPase H+ transporting V0 subunit a2)
- SLC5A6 (solute carrier family 5 member 6)
- DOCK9 (dedicator of cytokinesis 9)
- COPZ2 (coat protein complex I subunit zeta 2)
- MELK (maternal embryonic leucine zipper kinase)
- MICALL1 (MICAL like 1)
- HCN2 (hyperpolarization activated cyclic nucleotide gated potassium and sodium channel 2)
- TJP3 (tight junction protein 3)
- TDRD3 (tudor domain containing 3)
- AP1M2 (adaptor related protein complex 1 subunit mu 2)
- ASB8 (ankyrin repeat and SOCS box containing 8)
- ADRA1A (adrenoceptor alpha 1A)
- FCGR2C (Fc gamma receptor IIc (gene/pseudogene))
- EML3 (EMAP like 3)
- CMAS (cytidine monophosphate N-acetylneuraminic acid synthetase)
- DSP (desmoplakin)

Gene list: CPC016 A549 6H-brefeldin a-10.0
